Tamoxifen-64 mg/kg in Corn Oil-Rat-Heart-5d
Rattus norvegicus, Enrichr library DrugMatrix

Set type: genes differentially expressed in rat or human cells and tissues after a compound
Resource: https://ntp.niehs.nih.gov/drugmatrix/

Up-regulated or higher (267):
Abcb10, Abra, Acacb, Acads, Acox1, Actn2, Adamts1, Adora3, Agrn, Ak3, Alpk3, Ankmy2, Anp32a, Anp32e, Aoc3, Apoe, Araf, Arhgap21, Arrdc2, Atf3, Atp5f1a, Bag3, Banf1, Bri3, Btg2,
Bzw2, C17h6orf62-ps1, C19h1orf198, C1qc, Canx, Capn15, Ccdc28a, Ccl5, Cd36, Cd63, Cdc42, Cdkn1a, Chd4, Chst10, Ckm, Clic2, Clic4, Cltc, Clu, Cpeb4, Cpt1a, Cryab, Cs, Csrp3, Ctdsp1,
Ctsd, Cul3, Cyp2e1, Cyp4b1, Dcn, Ddi2, Decr1, Depp1, Dhrs7c, Dock9, Dsp, Dusp7, Egr1, Eif4ebp1, Eif5, Emc3, Enc1, Ezh1, Fat1, Fermt2, Fgf1, Fgl2, Fos, Fth1, Fxr2,
Ghdc, Git1, Gja1, Glod5, Glul, Gmpr, Golga4, Got2, Gpc1, Gpihbp1, Gpx3, Gsta2, Gstp1, Hadh, Hand1, Hectd1, Herpud1, Hip1, Hipk2, Hmga2, Hrc, Hrg, Hsf1, Hspb6, Hspb7,
Hspb8, Htra3, Idh3g, Ifngr1, Ivns1abp, Jam2, Junb, Kat2b, Kcna2, Kcnk3, Kdelr1, Klf9, Kmt2b, Lamb2, Larp4b, Ldhb, Lmcd1, LOC100125365, LOC120101643, Lrg1, Lsm14a, Ltbp4, Lypla2, Maf1, Man1c1,
Map1a, Marchf6, Mbtps1, Mcl1, Med1, Mgat3, Mmp2, Mmrn2, Mrps5, Mtus1, Mybpc3, Myh9, Mylk3, Mypn, Nedd4, Nek7, Nfe2l1, Nfib, Nlgn2, Nnt, Nploc4, Npm1, Nr0b2, Nr1d2, Numa1,
Obscn, Pabir1, Pbld1, Pcmtd2, Pde4dip, Pdk1, Pdk2, Pdk4, Pecam1, Pecr, Penk, Per1, Perp, Pfkm, Pgap6, Pgrmc2, Phlda1, Phospho1, Plbd2, Plec, Plin3, Pln, Pnpla2, Pnrc1, Poglut3,
Pola2, Pole4, Popdc2, Ppfibp1, Ppm1b, Ppp1cc, Ppp3ca, Prkar1a, Prodh1, Psmc5, Psmd11, Psmd12, Tep1, Ptgr1, Ptp4a3, Pttg1ip, Rab11b, Rab11fip5, Rack1, Ramp2, Rb1, Rbm39, Rcan2, Rere, Resf1,
Retreg1, Retsat, RGD1561181, Rgs5, Rhoa, Rnase4, Rnasek, Rpl6, Rps10, Rps8, Rrad, RT1-Da, Rtl8a, Scn1b, Scn4a, Scn7a, Sec31a, Selenop, Sesn1, Sftpd, Sh2d3c, Shank3, Slain2, Slc12a7, Slc25a20,
Slc25a3, Slc2a4, Slc40a1, Slc6a8, Snx33, Sod1, Sorbs1, Sparcl1, Spry1, Sptbn1, Srsf11, Srsf5, Stard7, Stat3, Sult1a1, Dst, Tacr1, Tcf4, Tcp11l2, Thada, Tjp1, Tln1, Tmem82, Tnnt2, Tns1,
Tob2, Tpt1, Trim63, Tspan12, Txnip, Ube2b, Ucp2, Usp5, Vegfa, Vps51, Wbp2, Xirp1, Ypel3, Zeb1, Zfc3h1, Zfp36, Zfp36l2

Down-regulated or lower (332):
Rhoc, Ndufb10, Anapc11, Tpm4, Septin2, Lage3, Rps19, Hsbp1, Ltap1, Pkig, Nudt4, Pgam1, Psme2, Hspa8, Hspa5, Atp5mf, Chordc1, Cmbl, Mrpl27, Rangrf, Flna, Mrpl17, Lamp1, Tm9sf2, Raly,
Ptcd3, Vdac3, Fez2, Eif4e2, Tmem14c, Mpc1, Ywhah, Slc35f5, Tigar, Slc25a4, Mrps18a, Rpl12, Pgk1, Eef2, Hikeshi, Mrps33, Slc38a2, Sln, Dnajc15, Fam120a, Atp5mc1, Churc1, Bola1, Inpp5a, Tbca,
Calm3, Rnpep, Micos10, Babam2, Rbpms2, Tmem38a, Tpm1, Adprhl1, Snrpb, Pdcd6, Bpnt1, Rbbp7, Arid2, Wdr1, Cox5a, Phpt1, Sh3bgr, Memo1, Atp5f1c, Tnfsf12, Uqcc2, Tcea3, Dlat, Dyrk2, Pgp,
Stmn1, Alas2, Msrb1, Tubb5, Irx4, Grpel1, Bmal1, Mlip, Pmp22, Doc2g, Psma4, Spink8, Psma5, Tmem50b, Uqcrc2, Acat1, Amfr, Idh3a, Rpl39, Lamtor2, Itgb1bp2, Trap1, Tmem11, Rpl23, Cavin2,
Cd74, Cfap20, Nid2, Psme1, Cstb, Ldhal1, Acot13, Pkdcc, Cdipt, Mrps7, Iqsec2, Btbd1, Ttc19, Sdhb, Rps6, Cav1, Mrpl42, Hnrnpm, Acta1, Cox6a2, Bsg, Ehd4, Ndufaf8, Manf, Bckdhb,
Cox14, Tsc22d1, Sdf4, Timm10, Eef1g, Tnni3, Myl3, Ndufs7, Psmb10, Fhl2, Nme2, Atp5f1d, Pdp1, Chchd3, Igfbp5, Macrod1, Rpsa, Dusp3, Hacd1, Phb2, Sar1b, Mrpl32, Timm13, Ngdn, Suclg1,
Lmod2, Pcsk6, Hspa4, Mrpl11, Rbis, Mrps23, Ran, Hhatl, Sparc, Mtch2, Acaa2, RGD1561117, Mrps35, Cavin3, Mrps14, Tpm2, Vdac2, Tfrc, Ints14, Psmc4, Dnpep, Ndufs2, Rpl32, Ankrd9, Atp5pb,
LOC690109, Mrpl45, Rps11, Fam162a, Tgm2, Hibadh, Apoo, Mrps25, Inha, Atp5mc3, Mcrip2, Tspan3, Mtx2, Id3, Trappc5, Pccb, Ppa1, Wsb2, Psma2, Tppp3, Hadhb, Sdcbp, Prelid1, Txn1, Mrpl18,
Ubr7, Pklr, Pxmp2, Habp4, Ndufa5, Atp5po, Usp28, Tnni3k, Tagln, Calm2, Mrpl53, Selenof, Hnrnpk, Mrps28, Sulf2, Eef1b2, Tmem41a, Kgd4, Casq1, Ndufb8, Mrpl28, Pcca, Hopx, Acyp1, Mcee,
Plpp3, Dhrs11, Timm21, Zfand6, Acadvl, Skic8, Ndufa10l1, Vim, Mrps16, Wdr83os, Alkbh3, Hccs, Apln, Mrpl41, Psmb3, RGD1565157, Trappc2l, Uqcrh, Samm50, Sert1, Ntmt1, Rps17, Park7, Cycs, Pacc1,
Lum, Rab3a, Ndufb5, Pitpnb, Egln1, Snw1, Cnn3, Prph, Rbpms, Rps20, Cox7b, Dars1, Sdhd, Ssr2, C18h18orf32, Schip1, C1qbp, Guk1, Ibsp, Plpp7, Ndufb7, G0s2, Ybx1, Galnt2, Tmem256,
Csde1, Akt1, Arl2bp, Akr1a1, Mrpl15, Fam111a, Ctsl, Aifm1, Ldha, Ivd, Ppp1r14c, Coq3, Bola3, Pla2g5, Ndufv2, Higd2a, Dctn5, Lamb1, Mmp14, Rpl10, Col6a3, Ca14, Tagln2, Tmem126a, Alas1,
Nrep, Ndufa3, Cisd1, Coq10a, Cox17, Pdia3, Dcxr, Mrps31, Dynlt3, Tle5, Fbxw5, Smim7, Dstn, Dynll1, Scp2, Fbxl5, Hspe1, Gfm1, Klf4, C7h8orf82, Timm17a, Ola1, Hdip1, Sod2, Nsa2,
Snrnp27, Ndufb11, Trak1, Trex1, Tmem134, Lgals1, Mrps12
